Organism: Homo sapiens
Source: Enrichr library LINCS L1000 Chem Pert
Set type: genes differentially expressed after treatment with a drug or compound
Resource: https://clue.io/

Up-regulated or higher (124):
- DNAJC6 (DnaJ heat shock protein family (Hsp40) member C6)
- IGHM (immunoglobulin heavy constant mu)
- HTR5A (5-hydroxytryptamine receptor 5A)
- CEMIP2 (cell migration inducing hyaluronidase 2)
- DKFZP434A062 (uncharacterized LOC26102)
- PRPF18 (pre-mRNA processing factor 18)
- DKK3 (dickkopf Wnt signaling pathway inhibitor 3)
- KCNK5 (potassium two pore domain channel subfamily K member 5)
- TCF12 (transcription factor 12)
- KCNQ2 (potassium voltage-gated channel subfamily Q member 2)
- USP15 (ubiquitin specific peptidase 15)
- MLEC (malectin)
- IL22RA1 (interleukin 22 receptor subunit alpha 1)
- ZNF83 (zinc finger protein 83)
- SIGLEC8 (sialic acid binding Ig like lectin 8)
- PPFIBP2 (PPFIB scaffold protein 2)
- SYNRG (synergin gamma)
- ITGBL1 (integrin subunit beta like 1)
- DIPK1A (divergent protein kinase domain 1A)
- ETS1 (ETS proto-oncogene 1, transcription factor)
- ITGA2B (integrin subunit alpha 2b)
- PTGDR (prostaglandin D2 receptor)
- TCP11L1 (t-complex 11 like 1)
- TAF1A (TATA-box binding protein associated factor, RNA polymerase I subunit A)
- TCP10L3 (t-complex 10 like 3 (pseudogene))
- PPIA (peptidylprolyl isomerase A)
- ULK2 (unc-51 like autophagy activating kinase 2)
- KHDRBS1 (KH RNA binding domain containing, signal transduction associated 1)
- CDH3 (cadherin 3)
- TM9SF2 (transmembrane 9 superfamily member 2)
- IFT122 (intraflagellar transport 122)
- ATAD2 (ATPase family AAA domain containing 2)
- FSD1 (fibronectin type III and SPRY domain containing 1)
- CCND2 (cyclin D2)
- KCNMA1 (potassium calcium-activated channel subfamily M alpha 1)
- NR4A2 (nuclear receptor subfamily 4 group A member 2)
- ACAA2 (acetyl-CoA acyltransferase 2)
- ICA1 (islet cell autoantigen 1)
- HSPA1L (heat shock protein family A (Hsp70) member 1 like)
- CDC14A (cell division cycle 14A)
- DHRS7 (dehydrogenase/reductase 7)
- FBXO7 (F-box protein 7)
- MAPK1IP1L (mitogen-activated protein kinase 1 interacting protein 1 like)
- COX7C (cytochrome c oxidase subunit 7C)
- TJAP1 (tight junction associated protein 1)
- BFSP1 (beaded filament structural protein 1)
- DTNB (dystrobrevin beta)
- PGAM1 (phosphoglycerate mutase 1)
- NRG1 (neuregulin 1)
- COPZ1 (coat protein complex I subunit zeta 1)
- BTF3P11 (basic transcription factor 3 pseudogene 11)
- ATP2B3 (ATPase plasma membrane Ca2+ transporting 3)
- UCP3 (uncoupling protein 3)
- PHKA1 (phosphorylase kinase regulatory subunit alpha 1)
- TBC1D1 (TBC1 domain family member 1)
- HUS1 (HUS1 checkpoint clamp component)
- ANKRA2 (ankyrin repeat family A member 2)
- KIF22 (kinesin family member 22)
- CYP2A7P1 (cytochrome P450 family 2 subfamily A member 7 pseudogene 1)
- ZNF821 (zinc finger protein 821)
- SMC3 (structural maintenance of chromosomes 3)
- LAX1 (lymphocyte transmembrane adaptor 1)
- PTMA (prothymosin alpha)
- ACD (ACD shelterin complex subunit and telomerase recruitment factor)
- ZBTB24 (zinc finger and BTB domain containing 24)
- MPZL1 (myelin protein zero like 1)
- RASGRP2 (RAS guanyl releasing protein 2)
- PLXNB2 (plexin B2)
- STUM (stum, mechanosensory transduction mediator homolog)
- CALU (calumenin)
- TOR1AIP1 (torsin 1A interacting protein 1)
- INO80B (INO80 complex subunit B)
- ADD3 (adducin 3)
- ANK1 (ankyrin 1)
- CCT8 (chaperonin containing TCP1 subunit 8)
- KLHL26 (kelch like family member 26)
- CFLAR (CASP8 and FADD like apoptosis regulator)
- PNP (purine nucleoside phosphorylase)
- NCAPD2 (non-SMC condensin I complex subunit D2)
- CCKBR (cholecystokinin B receptor)
- PPP1CA (protein phosphatase 1 catalytic subunit alpha)
- FOXM1 (forkhead box M1)
- SNRPD3 (small nuclear ribonucleoprotein D3 polypeptide)
- CLN8 (CLN8 transmembrane ER and ERGIC protein)
- CNPY3 (canopy FGF signaling regulator 3)
- GCLC (glutamate-cysteine ligase catalytic subunit)
- TCF3 (transcription factor 3)
- ATXN2L (ataxin 2 like)
- IFNGR1 (interferon gamma receptor 1)
- IGHMBP2 (immunoglobulin mu DNA binding protein 2)
- CEP104 (centrosomal protein 104)
- RAB14 (RAB14, member RAS oncogene family)
- NOS2 (nitric oxide synthase 2)
- GPATCH1 (G-patch domain containing 1)
- CHAC1 (ChaC glutathione specific gamma-glutamylcyclotransferase 1)
- PDE4DIP (phosphodiesterase 4D interacting protein)
- HAUS5 (HAUS augmin like complex subunit 5)
- PVALB (parvalbumin)
- CEP76 (centrosomal protein 76)
- COX7B (cytochrome c oxidase subunit 7B)
- GOLT1B (golgi transport 1B)
- ARHGAP19 (Rho GTPase activating protein 19)
- ARHGEF10 (Rho guanine nucleotide exchange factor 10)
- TMEM106C (transmembrane protein 106C)
- HUNK (hormonally up-regulated Neu-associated kinase)
- DBI (diazepam binding inhibitor, acyl-CoA binding protein)
- MBD3 (methyl-CpG binding domain protein 3)
- ST8SIA3 (ST8 alpha-N-acetyl-neuraminide alpha-2,8-sialyltransferase 3)
- ETV2 (ETS variant transcription factor 2)
- NR4A3 (nuclear receptor subfamily 4 group A member 3)
- PRR14 (proline rich 14)
- NOX4 (NADPH oxidase 4)
- AAGAB (alpha and gamma adaptin binding protein)
- TLE4 (TLE family member 4, transcriptional corepressor)
- MYDGF (myeloid derived growth factor)
- SPICE1 (spindle and centriole associated protein 1)
- WFDC8 (WAP four-disulfide core domain 8)
- IMPG1 (interphotoreceptor matrix proteoglycan 1)
- YIPF1 (Yip1 domain family member 1)
- MAP3K7 (mitogen-activated protein kinase kinase kinase 7)
- TXNRD1 (thioredoxin reductase 1)
- PPFIBP1 (PPFIB scaffold protein 1)
- YRDC (yrdC N6-threonylcarbamoyltransferase domain containing)
- ITPK1 (inositol-tetrakisphosphate 1-kinase)

Down-regulated or lower (64):
ABCG1 ABHD5 ACOT9 ADGRB1 ADGRB3 AKR1C1 AKT2 ALDH9A1 ALDOA ARFRP1 ARHGAP35 ARID3B ASB4 ASPH ATP2A3 B4GALT1 BAHD1 BCAT1 BID C2CD2 C9 CACNB3 CALM1 CDH2 CDK16
CHIC2 CLEC1B CMPK1 CNOT8 COG7 CPNE3 CREBBP CYB5B CYLD CYP2A7 DENND3 DHRS2 DNPH1 DSCR4 DYNLL1 ETS2 FAM163A FCAR FGFR2 GLP2R GRID2 HADHB HDC IFNA2 MICALL1
NUP153 OPLAH PIN1 PLXND1 PPP2R3C RAB11FIP2 RAP1GAP SMARCA4 STAMBP TATDN2 TMEM109 TNFRSF4 URI1 WIPI1

Gene set: CPC006 SKM1 6H-pj 34 hydrochloride-10.0
